# Belzutifan_NCI-H596

Organism: Homo sapiens
Source: Harmonizome dataset Tahoe Therapeutics Tahoe 100M Perturbation Atlas
Set type: drug perturbation
Association: gene-drug perturbation associations by differential expression of gene following drug perturbation
Measurement: gene expression by RNA-seq

Belzutifan perturbation in NCI-H596 cell line (Tahoe Therapeutics)

Increased expression (100):
- GAPDH (glyceraldehyde-3-phosphate dehydrogenase)
- HSP90AA1 (heat shock protein 90 alpha family class A member 1)
- RPL23 (ribosomal protein L23)
- RPS3 (ribosomal protein S3)
- PTMA (prothymosin alpha)
- RPS19 (ribosomal protein S19)
- TPT1 (tumor protein, translationally-controlled 1)
- FRMD5 (FERM domain containing 5)
- FTL (ferritin light chain)
- RPL37A (ribosomal protein L37a)
- MYO9A (myosin IXA)
- TMSB10 (thymosin beta 10)
- RPS6 (ribosomal protein S6)
- ASPH (aspartate beta-hydroxylase)
- PABPC1 (poly(A) binding protein cytoplasmic 1)
- EIF3A (eukaryotic translation initiation factor 3 subunit A)
- ANXA2 (annexin A2)
- RPL26 (ribosomal protein L26)
- AP3D1 (adaptor related protein complex 3 subunit delta 1)
- PRELID2 (PRELI domain containing 2)
- RPL9 (ribosomal protein L9)
- RPLP2 (ribosomal protein lateral stalk subunit P2)
- HSP90AB1 (heat shock protein 90 alpha family class B member 1)
- RPL19 (ribosomal protein L19)
- TTC17 (tetratricopeptide repeat domain 17)
- RPS27 (ribosomal protein S27)
- PITPNB (phosphatidylinositol transfer protein beta)
- RPS8 (ribosomal protein S8)
- P4HB (prolyl 4-hydroxylase subunit beta)
- UBC (ubiquitin C)
- RPL13A (ribosomal protein L13a)
- MYO1E (myosin IE)
- MBNL1 (muscleblind like splicing regulator 1)
- MCL1 (MCL1 apoptosis regulator, BCL2 family member)
- GNPDA1 (glucosamine-6-phosphate deaminase 1)
- BRD2 (bromodomain containing 2)
- BNIP3L (BCL2 interacting protein 3 like)
- USP34 (ubiquitin specific peptidase 34)
- ARID1B (AT-rich interaction domain 1B)
- ROBO2 (roundabout guidance receptor 2)
- TAF1 (TATA-box binding protein associated factor 1)
- SIPA1L3 (signal induced proliferation associated 1 like 3)
- DNAJC5 (DnaJ heat shock protein family (Hsp40) member C5)
- RPL31 (ribosomal protein L31)
- MED13 (mediator complex subunit 13)
- SEPTIN9 (septin 9)
- OGA (O-GlcNAcase)
- TRPM7 (transient receptor potential cation channel subfamily M member 7)
- DSCAM (DS cell adhesion molecule)
- ARHGAP12 (Rho GTPase activating protein 12)
- RAD51B (RAD51 paralog B)
- NPTN (neuroplastin)
- HERC4 (HECT and RLD domain containing E3 ubiquitin protein ligase 4)
- FAF1 (Fas associated factor 1)
- RACK1 (receptor for activated C kinase 1)
- CTBP2 (C-terminal binding protein 2)
- RPL7A (ribosomal protein L7a)
- RND3 (Rho family GTPase 3)
- DCBLD2 (discoidin, CUB and LCCL domain containing 2)
- GPHN (gephyrin)
- EZR (ezrin)
- RAB7A (RAB7A, member RAS oncogene family)
- SRRM2 (serine/arginine repetitive matrix 2)
- PPP1R12A (protein phosphatase 1 regulatory subunit 12A)
- PDLIM5 (PDZ and LIM domain 5)
- EGFR (epidermal growth factor receptor)
- AFF1 (ALF transcription elongation factor 1)
- VTI1A (vesicle transport through interaction with t-SNAREs 1A)
- TPD52 (tumor protein D52)
- DSTN (destrin, actin depolymerizing factor)
- HNRNPC (heterogeneous nuclear ribonucleoprotein C)
- PGK1 (phosphoglycerate kinase 1)
- RPS17 (ribosomal protein S17)
- ZCCHC7 (zinc finger CCHC-type containing 7)
- TNPO1 (transportin 1)
- LMO7 (LIM domain 7)
- SERPINB1 (serpin family B member 1)
- PRRC2C (proline rich coiled-coil 2C)
- EEF2 (eukaryotic translation elongation factor 2)
- PKM (pyruvate kinase M1/2)
- HDLBP (high density lipoprotein binding protein)
- TANC2 (tetratricopeptide repeat, ankyrin repeat and coiled-coil containing 2)
- RPL4 (ribosomal protein L4)
- FNIP1 (folliculin interacting protein 1)
- KRT18 (keratin 18)
- PTPRK (protein tyrosine phosphatase receptor type K)
- AKAP13 (A-kinase anchoring protein 13)
- TAS2R14 (taste 2 receptor member 14)
- ROCK2 (Rho associated coiled-coil containing protein kinase 2)
- FLNA (filamin A)
- S100A10 (S100 calcium binding protein A10)
- MYOF (myoferlin)
- RPS12 (ribosomal protein S12)
- H3-3B (H3.3 histone B)
- ERC1 (ELKS/RAB6-interacting/CAST family member 1)
- SLC12A2 (solute carrier family 12 member 2)
- ARHGAP32 (Rho GTPase activating protein 32)
- CCDC91 (coiled-coil domain containing 91)
- SLC38A1 (solute carrier family 38 member 1)
- DIAPH1 (diaphanous related formin 1)

Decreased expression (100):
GPC6, ITGB1, HSP90B1, P4HA1, MAML2, AKAP12, LIMS1, DOCK5, UBR5, CDH13, VMP1, SLC5A3, FNDC3B, CD55, HUWE1, RICTOR, SETD5, LPP, MACF1, WDFY3, TENM3, ERO1A, PSD3, RBM39, RPLP0,
PLOD2, COL6A3, RABGEF1, AHNAK, EIF4A2, PDE3A, MED13L, MYO1D, LRBA, JMJD1C, VIM, FN1, DPP10, SNX9, MAML3, SBF2, NCOR1, PPP3CA, DST, ATP13A3, ACTN4, PTPN12, RBPJ, FOXO3, KMT2A,
UBA6, CALU, STAT3, TAOK1, ZBTB20, MEF2A, NAP1L1, FHIP1A, DDX17, UBE2E2, BIRC6, NDRG1, CAPZA2, PITPNC1, DLG1, ZNF292, PDE4D, CDKAL1, NKD1, CDK17, MATR3, YWHAZ, IQGAP1, KLF12, HNRNPU,
CERS6, CEP95, MYH9, PTPN14, EFNA5, PPP4R3A, PHF21A, EXT1, NEK7, CD44, KMT2C, CLTC, USP53, NEBL, DENND1A, SAMD4A, KMT2E, NR3C1, HSPA5, CDK13, SMG1, TNRC6A, UACA, CUX1, TSC22D1
